HIST1H2AC
Homo sapiens, Enrichr library LINCS L1000 CRISPR KO Consensus Sigs

Set type: genes differentially expressed after knockdown, knockout, mutation or overexpression of the named gene
Resource: https://maayanlab.cloud/sigcom-lincs/#/Download

Up-regulated or higher (244):
ABCG1, AHNAK, AIM2, ALOX5, AMDHD2, AMIGO2, AMMECR1, APOL1, ARHGEF3, ARL14, ARNT2, ASS1, ATF3, BCAS1, BCL3, BIRC3, BLNK, BRD4, BST2, BTG2, BTK, BTN3A1, BTN3A3, C1R, CA12,
CA2, CALCOCO1, CAMK2N1, CAPN2, CCL5, CCR2, CD55, CD74, CD86, CD9, CDH1, CDKN1A, CEACAM7, CFB, CFH, CLTB, COL15A1, COL16A1, COL1A1, COL4A5, COL7A1, COL9A2, COPS7A, CRISPLD2, CSGALNACT1,
CST6, CTSS, CXCL10, CXCL11, CXCL13, CXCL9, CYP4B1, DDX60, DENND1B, DGKA, DNAJB2, DSG1, EFHC1, EGFL6, ELF3, ELF4, EPCAM, FCGR2A, FCGR2B, FILIP1L, FMOD, FOXO1, FXYD3, GAREM1, GAS6,
GCNT3, GOLM1, GPNMB, GPR137B, GPRC5A, GREM1, HECA, HERC6, HLA-DQA1, HLA-DRB1, HOXB2, HSPA2, HSPA6, HSPB1, IFI16, IFI27, IFI35, IFI44, IFI44L, IFIH1, IFIT1, IFITM1, IGF1, IKZF1, IL1R1,
IL2RB, IL2RG, INAVA, INHBA, IRF1, IRF7, IRF9, ISG15, ISG20, ISLR, ITGA3, ITIH5, ITM2C, JCHAIN, JUP, KLF4, KLF5, KLK1, KLK6, KRT14, KRT17, KRT7, LAMB3, LAMC2, LGALS3BP,
LGALS9, LPAR6, LRRFIP1, LSR, LTB, LYPD3, MAFB, MATN2, MBOAT7, MICALL2, MLF2, MLXIP, MPHOSPH8, MSMB, MTMR11, MUC16, MUC4, MUC5B, MVP, MX1, MX2, MXI1, MYRF, NAGK, NEBL,
NELL2, NFE2L3, NSFL1C, NUDT9, NUPR1, NVL, OAS1, OAS2, OGA, PAEP, PALLD, PBXIP1, PDZK1IP1, PGGHG, PHLDA2, PIM2, PLA2G2A, PLAAT4, PLAU, PLCL1, PLEK2, PLSCR3, PMEPA1, POF1B, POLD4,
PPOX, PPP3CA, PSCA, PSMB9, PTGS1, PTH2R, PTK2, QPCT, RBCK1, RBM47, RCBTB2, RELB, RNF167, RSAD2, RTP4, RUNX3, S100P, SAMD9, SCNN1A, SCUBE2, SELENBP1, SEMA3C, SERINC5, SERPINA5, SLAMF7,
SLC2A1, SLC31A2, SLPI, SP100, SP110, SPON1, SSBP2, STAT1, SULT1A1, TACSTD2, TAOK3, TAP1, TAPBP, TAPBPL, TAX1BP3, TCIM, TFF1, TFPI2, TGFBI, TGM2, THBD, TMEM45A, TMPRSS3, TNFSF10, TNS1,
TPBG, TRIM22, TSPAN1, TSPAN15, UBE2E3, UBE2L6, UCP2, UGP2, UNC93B1, VDR, WDR26, WDR45, WNK1, WT1, XAF1, XPO7, YBX3, ZMYND8, ZNF185

Down-regulated or lower (246):
USP9Y TNFRSF11B PKM FABP7 TLK2 SCD ADGRG6 EXOSC4 ADGRA3 POLE2 DLK1 CCNF GINS2 FHL1 COMMD8 CHAC1 AZU1 SV2A PAX6 S100A8 PROM1 PRR7 GAP43 ARL6IP1 APOC3
VDAC3 NPY ADSL F2R MAD2L1 PLIN2 GGH PDLIM5 SKP2 COX7A2 DKK1 SLC9A6 HTRA1 ERBB2 HPRT1 EML4 KANK1 RPL36 GSAP HMGCS1 MCTP1 PRTN3 TOX CTNNAL1 CTSG
TIMM22 RGS4 LMNB1 ACAT2 MYL6B SEH1L ANGPT1 KDM5D APOB MAP7 TMEM47 RPS5 DCXR MYBPC1 FAT4 ITIH2 ELANE SAC3D1 STMN1 ACAA2 PTTG1 MRPS30 GNG10 GAMT B4GALT6
CHEK2 AHCY PSMB3 CDKN1B ICAM2 RELN SCG2 PRR16 HMGB2 PSMD10 AGT TPM3 UBE2S CDCA4 GSTT1 APOA1 CHI3L1 SNRPG LRP8 NPC1L1 ELN LYZ TLR4 NRIP3 GLDC
ARMCX6 GINS1 AQP4 KLHL23 ABCB1 GNAS MPO RSL24D1 TMEM38B CALR MARCKS ZBTB10 SNTB1 RAD21 NIP7 VNN1 IRX5 PTX3 GBE1 SLC25A15 CDH2 EREG AHSG GALNT1 NOL11
DPYSL2 PIPOX SLC17A1 SRC GSTM3 AFP TSC22D2 TXLNA SLC37A4 MMRN1 NEIL3 UGCG IPO5 SMAD4 PLOD2 RNPS1 IGFBP1 ZBTB18 CKS2 FLOT2 DDAH1 DHCR7 ALCAM CNN3 MCM5
HIP1 RNASE2 TOB1 LBR FST PRDX2 CTSZ KHDRBS3 BGN CPVL EIF1AY SNRNP40 BIRC5 IL13RA2 AKR1C3 CST3 KIF15 ACTA1 SLC5A6 IL17RB MSMO1 MYB SCAND1 NDUFB1 FABP1
TIMM8B APOA2 YWHAE RUVBL2 CYP51A1 SERPIND1 FSTL1 MTTP PTRH2 TTR UGT2A3 SPRY2 NDUFB6 BEX1 TEX30 SPINK2 BAMBI MYL1 BPI PLAC8 PLSCR4 DDX3Y SLC75A1 SLC1A3 KPNA2
HIPK3 NAMPT TFPI OXCT1 CDKN3 PNMA2 TSPYL4 GLUL OPHN1 RPA3 APOH CTNNB1 AMD1 ASCL1 NDUFC1 TIMP3 SNX10 DCK RTN2 NUTF2 INSIG1 WDR43 DOK5 PROX1 RPS4Y1
NPR3 LEPR CCNA2 NUSAP1 TTN GATM IDI1 RRAGA LPL NAV3 ZNF22 ANP32E FAM216A PAH PDE4DIP NES AASDHPPT STC2 ADORA2B LMO2 PLPBP
